Organism: Homo sapiens
Source: Enrichr library L1000 Kinase and GPCR Perturbations
Set type: genes differentially expressed after knockdown, knockout, mutation or overexpression of the named gene
Resource: https://clue.io/

Up-regulated or higher (300):
AATF, ACBD3, ACKR5, ACSBG1, ACTA2, ADCY1, ADI1, ADRA1A, AFDN, AMPD3, APBB2, ARAP1, ARL8B, ARSA, ATAT1, ATP10B, ATXN2L, ATXN3, AZIN1, B3GALT5, BNC1, BRINP1, BSCL2, C2, C3orf36,
C9orf78, CACNA1C, CADPS, CAPZB, CARS1, CASP3, CBLB, CCDC33, CCDC92, CD163, CDC73, CDKN1C, CELF1, CEP250, CFDP1, CGGBP1, CHMP2A, CHMP7, CHN2, CHRNA10, CNKSR1, COL4A3, COLEC10, COPB2, COXFA4L2,
CST2, CSTPP1, CTF1, CXCL12, CYB5R3, CYBC1, CYP11B2, CYP19A1, DAPK2, DBT, DCAF8, DDX41, DKFZP434C153, DLX4, DOCK6, DOCK9, DONSON, DRC11, DSP, DUSP21, ECH1, ECSIT, EDA, EEF1D, EEF1G,
EHD2, ELK4, ELL, ELSPBP1, EML3, EPB41L1, EPB41L5, ESM1, ETFB, EXOC7, EYA2, FAIM, FAM131B, FAM76A, FER1L4, FKSG49, FLJ11292, FOXC2, FOXJ3, FRMPD4, FTH1, FTL, FUS, G3BP1, G6PC2,
GAB2, GDF10, GFPT1, GJB5, GLOD4, GMIP, GNB5, GNG4, GOLGA3, GPR12, GPR157, GPR4, GRM7, GRN, H3C11, H4C7, HAPLN2, HCFC1, HECTD3, HECW1, HLA-DRB1, HMMR, HSD17B7, HUWE1, IARS2,
IER3, IL15RA, INHA, IQSEC1, IRF9, KCNE2, KDM6B, KIR2DL4, KLF3, KLHL12, L1TD1, LDB1, LIN28A, LINC03124, LIPA, LMO2, LOC100507164, LOC100507619, LOC441204, LPAR2, LPP, LRP1B, LRP2, LRRK1, LTN1,
MAML3, MAP2K7, MAP3K11, MARCHF5, MARK4, MAU2, MBD4, MCCC1, MCM4, MEAK7, MED8, METTL2B, MFAP1, MFN1, MGC2889, MICOS10P1, MLLT10, MNT, MOGAT2, MPZL2, MTRF1L, MYL9, MYO1C, MYO7A, NBR2,
NCOA3, NDUFAF5, NEK1, NF1, NIPBL, NOS3, NOTCH4, NSD1, NUDT15, NUDT7, OGFR, OGG1, OR7A17, OVOL2, PAIP1, PCDHGA8, PCDHGB5, PDE2A, PDGFA, PDHA1, PEX10, PHACTR4, PHF21A, PLA2G1B, PLA2R1,
POF1B, POR, PPARD, PPP2R2D, PPP4R4, PPP6R2, PRDX3, PRKAR1B, PRKCI, PRPF19, PTK2B, RAB3GAP1, RAP1GAP, RARG, RASGRP2, RBM3, RBM42, REPS2, RGS19, RPA4, RPL3, RPLP2, RRP8, RYR2, SAMM50,
SDHA, SDK2, SEC14L5, SELENOP, SH3GL2, SH3PXD2A, SHANK2, SIN3B, SIX6, SLC25A10, SLC2A6, SLC39A1, SLC7A2, SLC9A8, SLCO1A2, SLITRK3, SMARCA1, SMG6, SMG7, SMNDC1, SND1-IT1, SNRK, SNX13, SORCS3, SP3P,
SPG21, SPTBN5, SSTR2, SUOX, SYNJ1, SYNJ2, TAB1, TAP2, TAS2R13, TBX6, TCEA1, TCF20, TDRKH, TECTA, TM4SF5, TMEM151B, TPT1, TRIB1, TRIO, TRMT44, TSPYL2, TUBG2, TYK2, UBR2, UBR4,
USP22, VPS39, WASHC5, WDR6, WNT16, WNT7A, XRCC1, ZBED4, ZBTB3, ZC2HC1A, ZFP36, ZIC4, ZMYM3, ZNF117, ZNF133, ZNF195, ZNF248, ZNF334, ZNF337, ZNF345, ZNF460, ZNF550, ZNF74, ZSWIM1, ZXDB

Down-regulated or lower (300):
ABCB1, ABCC8, ACADL, ACLY, ADAM20, ADK, ADPGK, ADRA1D, AKAP7, AMPH, APOBEC3F, ARL4C, ASB13, ASPM, ATF6, ATP6V1D, ATXN7, AURKA, BIN1, BIN3, BIRC5, BLCAP, BLVRA, BTBD1, CACNA1E,
CAPN2, CAPRIN2, CARD8, CARS2, CASP2, CBR3, CCDC70, CCDC9, CCNB2, CDC14A, CDK4, CDKN2A-AS1, CDX4, CEACAM4, CENPB, CENPF, CHST10, CHST11, CLEC11A, CLOCK, CLUHP3, CNGB3, CNTLN, CSF1, CT55,
CUL1, CXCR6, DBF4, DCHS2, DCUN1D4, DGCR5, DHX29, DNASE1, DPP3, DR1, DRD2, DUSP14, DUSP6, DYRK2, EBNA1BP2, EGFR, EGR4, EIF2B1, ELAC1, ELAVL1, EN2, ENOPH1, ENOX2, EPN2, EPS15,
ERC2-IT1, ERN1, EXOG, EXOSC2, FAH, FAM120A, FANCG, FGF8, FIP1L1, FMO1, FNDC3A, FOXN3-AS2, GDF5, GDNF, GET3, GHRH, GINS4, GJA3, GNRH2, GOLGA8G, GOSR2, GOT2, GP6, GPC5, GPN3,
GPR50, GPR6, GPRC5D, GRIN2A, GRIN2D, GRK1, GRM1, GRM2, GTF3C2, GVINP1, GZMA, H1-1, H2AX, H2BC15, HADH, HEYL, HIF3A, HLA-DOA, HNF1B, HOXB9, HOXC5, HOXD9, HPCAL1, HSF2, HSF4,
HTR5A, IDH3G, INTS14, INTS15, JPH2, JUN, KARS1, KCNK7, KIFC3, KIR3DX1, KLK13, LDHB, LILRP2, LLPH, LOC100129361, LOC100507284, LOC440792, LUZP1, MAGEC2, MAN1A2, MAP2K1, MAP3K14, MATN4, MED27, MEPCE,
MKI67, MLXIPL, MPHOSPH9, MRPS16, MRPS2, MUC7, MYCBP, MYL7, MYOZ1, NDST4, NDUFA9, NECTIN1, NEK4, NR6A1, NRXN1, NSD2, ODAD2, OGFRL1, OLFM4, OR1F2P, OR2H1, OR52A1, OXA1L, P2RY4, P3H4,
PARP2, PAX3, PAXBP1, PCDHB13, PCDHGC3, PCNT, PCYT2, PDCD5, PFN1, PGAM2, PGM1, PHAF1, PHLDB1, PIGT, PIH1D1, PLD2, PNMA1, POP7, PPM1G, PPP1R11, PPP2R3C, PPP2R5A, PPP2R5E, PPP5C, PRC1,
PRDX6, PRF1, PRIM1, PRKAG2, PRPF31, PRRC2B, PRRG3, PRSS22, PSKH1, PSMD3, PTCH2, PUF60, PWP1, PXMP2, RAB5IF, RAC1, RAD51, RALB, RAN, RBMS2, RECQL, RER1, RFC2, RGS9, RHO,
RMDN3, RND3, RNF126, RNF126P1, ROBO3, RPIA, RPP30, RPS15A, RPS24, RTN4, RUVBL2, SACS, SCLY, SDHB, SEC24B, SELE, SKIC3, SLC16A7, SLC19A1, SLC2A8, SLC35F2, SLC5A2, SLC9A7, SMIM8, SNRNP70,
SNTB2, SNX6, SPOUT1, ST3GAL2, SUV39H1, SYDE1, SYNGR2, SYNGR4, TATDN2, TCP10L, TET3, TEX10, TEX28, TGM3, THOC6, TIAM1, TK1, TLCD3A, TM2D3, TMCO1, TMEM208, TMEM243, TMEM74B, TRA2B, TRAF3,
TRAPPC8, TRBV10-2, TREH, TRGV5, TRIM46, TRIM9, TRPV4, TXNRD1, USP1, USP10, USP24, USP7, VPS13A, VPS45, WASHC3, WWOX, YAF2, YKT6, ZBTB17, ZDHHC6, ZFAND5, ZFP64, ZNRF4, ZW10, ZWINT

Gene set: NR0B2 knockdown 96h PC3
